CRCGN017_MCF10A.WT.HP_24H:J03
Homo sapiens, Harmonizome dataset Carcinogenome Chemical Perturbation Carcinogenicity Signatures

2-chloro-p-phenylenediamine sulfate 11.09 um perturbation at 24 h in MCF10A.WT.HP (Carcinogenome)

Set type: small molecule perturbation
Association: gene-small molecule perturbation associations by differential expression of gene following small molecule perturbation
Measurement: gene expression by L1000 assay

Increased expression (41):
SNAP25 COMP MAMLD1 UGDH NBEA TCFL5 TAF2 TBX2 RFPL2 TEAD1 FCHO1 FBXO11 CEBPD TIMM22 SOCS5 LTN1 EPHB2 IL6 MSH2 ADCYAP1 REG1B RFPL3 PLAC1 DIP2C CLDN3
ATP8A2 CNRIP1 ZNF85 MINDY3 RECK ATP2A1 PCDHGA10 FGF7 SERPINF1 TAGLN3 GPATCH8 PYGM MRPL12 DEFA6 FZD7 SSUH2

Decreased expression (34):
- MRPS16 (mitochondrial ribosomal protein S16)
- TNIP1 (TNFAIP3 interacting protein 1)
- SLC35F2 (solute carrier family 35 member F2)
- ACOT9 (acyl-CoA thioesterase 9)
- FABP5 (fatty acid binding protein 5)
- POLR2I (RNA polymerase II subunit I)
- TM9SF3 (transmembrane 9 superfamily member 3)
- CD81 (CD81 molecule)
- KRT14 (keratin 14)
- COX6B1 (cytochrome c oxidase subunit 6B1)
- NDUFA1 (NADH:ubiquinone oxidoreductase subunit A1)
- MSN (moesin)
- LRPAP1 (LDL receptor related protein associated protein 1)
- CD58 (CD58 molecule)
- PLP2 (proteolipid protein 2)
- STUB1 (STIP1 homology and U-box containing protein 1)
- OXCT1 (3-oxoacid CoA-transferase 1)
- COPS7A (COP9 signalosome subunit 7A)
- ARAP2 (ArfGAP with RhoGAP domain, ankyrin repeat and PH domain 2)
- DYNLRB1 (dynein light chain roadblock-type 1)
- CHMP2A (charged multivesicular body protein 2A)
- UQCR10 (ubiquinol-cytochrome c reductase, complex III subunit X)
- COX7A2 (cytochrome c oxidase subunit 7A2)
- PRR13 (proline rich 13)
- GIPC1 (GIPC PDZ domain containing family member 1)
- GAA (alpha glucosidase)
- FCGRT (Fc gamma receptor and transporter)
- ACAA1 (acetyl-CoA acyltransferase 1)
- ZNF672 (zinc finger protein 672)
- TLCD3A (TLC domain containing 3A)
- APOO (apolipoprotein O)
- CREG1 (cellular repressor of E1A stimulated genes 1)
- GNB5 (G protein subunit beta 5)
- COX7C (cytochrome c oxidase subunit 7C)
